MPTP-HCl Midbrain Dopaminergic Neurons 30 mg-kg GSE54795
Mus musculus, Enrichr library RNA-Seq Disease Gene and Drug Signatures from GEO

Study: GSE54795
Set type: genes differentially expressed between conditions of a GEO RNA-seq study
Resource: http://www.ncbi.nlm.nih.gov/geo/

Up-regulated or higher (498):
Tab2, Timp2, Tmbim6, Rpl18a, Rps8, Ndrg4, App, Snhg11, Gpi1, Rnf187, Peg3, Gpm6a, Tom1l2, Rpl18, Ubb, Tnrc6c, Kmt2a, Dynll1, Tmem151a, Dnmt3a, Stmn3, Calb2, Gabarapl1, Aip, Scg5,
Rabac1, Fkbp1a, Psap, Camk2n2, Ly6e, Atp1b2, Uchl1, Thra, Ncam1, Rps24, Mobp, Rps17, Cox6a1, Slc6a11, Abhd12, Rpl17, Nup98, Gm9843, L1cam, Chrna4, Pnma8c, Prpf8, Gstp1, Mtch1, Rps5,
Shank2, Akr1a1, Sub1, Rps4x, Actr1b, Lpin2, Kdm6b, Eif4h, Rpl41, Plagl2, Tet3, Tuba1b, Cst3, Celf3, Rpl8, Map2k4, Nptxr, Rps9, Rnf208, Uba52, Tulp4, Tmem130, Ube2h, Rpl10-ps1, Rps15,
Sdc2, Slc22a17, Adgrl1, Cbarp, Rps29, Nsmf, Chchd10, Ptpn5, Kidins220, Cltb, Abhd8, Ppm1a, Gnal, Srxn1, Slc10a4, Resp18, Tspan3, Rplp2, Tcf7l2, Canx, Pld3, Emc10, Cic, Stxbp1, Snrpn,
Cpe, Crebrf, Cox7a2l, Nrsn1, Rpl13, Rpl32, Dync1li2, Rpl31-ps8, Slc25a51, GM15662, Rpl13a, Nefl, Sh2d3c, Nrip3, Chd7, Eef1a1, Rack1, Aplp1, Rps16, Ubr3, Selenow, Hsp90aa1, Cacna1b, Prr12, Eif3i,
Stk25, Scd2, Dad1, Rpl4, Celf4, Cd164, Nedd4, Grin1, Ctsb, Spag9, Rpl24, Pcdh1, Kmt2e, Faim2, Rab3a, Dtx3, Rpl11, Pianp, Arl6ip1, Psmc5, Rac1, Cds2, Srsf3, Nrxn3, Arpc5l,
Eif4a2, Stmn2, Jun, Pkia, Dicer1, Ncor2, Zmiz2, Ssbp3, Tet2, Rps26, Tecr, Rpl10a, Rpl10a-ps1, Zfp644, Mark2, Tmsb4x, Ids, Kalrn, Hp1bp3, Marf1, Klc1, Rps25, Slc1a2, Cyb5r3, Fam222b, Npdc1,
Cd81, Fam219a, Enpp5, Ap2a2, Eps15l1, Bmyc, Git1, Actr3, Ywhah, Shank1, Arpc2, Gabbr2, Rps6-ps4, Cep170b, Setd7, Rpl19, Atp6v0c, Usp22, Camta1, Rps16-ps2, Bex2, Srsf5, Smg7, Calm1, Nnat,
Trmt112, Plp1, Sptbn1, Rpl7, Xbp1, Rpl23, Rps3a1, Agap3, Zbtb34, Tpm1, Sez6l, Ap2m1, Rtn1, Spop, Tmem255a, Calb1, Map1lc3b, Arid1a, Cygb, Rps23, Nicn1, Rpl26, Gm12918, Kmt2c, Rasgrf1,
Tspyl2, Celf5, Syt13, Lynx1, Bscl2, Bsdc1, Tuba1a, Oaz1, Tmx4, Rogdi, Eif5, Ctnnd2, Abr, Rpl31, Ncdn, Traf3, Mapk8ip1, Yeats2, Ppp2r5b, Rpl10, Spin1, Prdx1, Jund, Jmjd1c, Hic2,
Dmtn, Scg2, Rnf220, Rpl10-ps3, Foxo3, Itm2c, Rpl9, Tubb5, Spock2, Arhgdig, Prmt2, Tnrc6a, Eef2, Cacnb3, Gnas, Eif4g2, Rab11b, Zwint, Smim14, Mif, Atp1a3, Mapre2, Bex3, Prrc2a, Spred2,
Ypel3, Calm2, Glud1, Itm2b, Sh3bp1, Ctxn1, Ran, Cck, Ube2s, Rps14, Jarid2, Pacs2, Prkar1b, Clptm1, Rps27, Tet1, Fbrs, Bicral, Ptprs, Atp9a, Rtn3, Sdha, Clasp2, Rnasek, Eef1a2,
Pcsk1n, Dennd5a, Trappc6b, Set, Mlf2, Tspan7, Prr14l, Syt1, Rpl37, Pea15a, Psmc1, Ncor1, Ergic1, Hsp90b1, Rpl30, Rpl6, Cadm3, Ywhaz, Tprg1l, Rai1, Ftl1, Cfl1, Tspan13, Myl6, Clu,
Eno1, Rpl37rt, Dlgap3, Tcf25, Rnf157, Eif1, Syt11, Grina, Rps6, Hsp90ab1, Bend6, Ulk1, Pnrc1, Gabbr1, Lamp1, Ywhag, Eif4b, Rtl8a, Pkp4, Cdh13, Fam53c, Ubr4, Sf3b1, Mal, 9530068E07Rik,
Atp6v0e2, Myl12b, Rps10, Tmem184b, Gse1, Mcrip1, Prrc2b, Gde1, Wbp2, Rps11, Brd10, Ahi1, Kcnip4, Usp11, Mdh2, Cx3cl1, Sf1, Naca, Minar2, Camk2n1, Rps19, Cd200, Zfp532, Ankrd11, Caly,
Vti1b, Bcr, Alg2, Arhgdia, Hlf, B230219D22Rik, Gap43, Dlg4, Hivep1, Gm15500, Bcor, Gnao1, Rpl38, Pfdn5, Hspa8, Aldoa, Rnf44, Podxl2, Poldip3, Reep5, Rpl37a, Syn1, Nrsn2, Rps27a, Gm15427,
Nap1l5, Atp5f1b, Rps23-ps1, Rpl23a, Tle5, Eef1g, Cops6, H2az1, Ppia, Pigt, Numbl, Csdc2, Ctsd, Tollip, Tnrc18, Fau, Adarb1, Ret, Chchd2, Gaa, Capns1, Hid1, Atn1, Slc25a23, Nfic,
Slc5a5, Rps3, Gnai2, Lrrn2, Syp, Dusp1, Ptprn, Prkacb, Cdk16, Mvb12b, Vat1, Rplp1, Adissp, Stmn4, Eef1b2, Nrxn1, Gins2, Tubb3, Gnai1, Map1lc3a, Psmb4, Sumo1, Atp2a2, Msl1, Zmiz1,
Actg1, Atp1b1, Arhgap35, Tonsl, Arnt2, Mapk3, Atp5f1d, Saraf, Itfg1, Ensa, Tmem59l, Syt4, Ptov1, Sik3, Nol4l, Rnd2, Cnbp, Hnrnpa1, Ccndbp1, Arl2, Anapc5, Actb, Fam32a, Syngr3, Prnp,
Dusp8, Rpl3, Sod1, Rab1a, BC029722, Iqsec3, Cit, Fth1, Rpl14, Disp2, Ywhae, Kif21b, Sparc, Arhgap23, Cd99l2, Gna11, Ubc, Rpsa, Ankrd12, Gng3, Ddah1, Sema6d

Down-regulated or lower (496):
Smim45 Atp5mj Cep15 Aasdhppt Abat Abi2 Adam23 Ago2 Agtpbp1 Aldh1a1 Aldh1a7 Aldh5a1 Ankrd29 Ankrd34b Ap1s2 Ap2b1 Ap3s1 Ap3s2 Araf Arfgef1 Arhgap5 Arhgap6 Arhgef11 Arhgef9 Arl2bp
Arpc3 Arrb1 Ate1 Atg2b Atic Atp5f1e Atp5if1 Atp5mc1 Atp5mc3 Atp5me Atp5mg Atp5mk Atp5pf Atp6ap2 Atp6v1a Atp6v1c1 Atp6v1g1 Atrx Atxn7l3b AW551984 B230217C12Rik BC048546 Bcat1 Bcl2l2 Birc6
Blcap Bmpr2 Bnip3 Bnip3l Bpnt2 Braf Cab39 Cacna1e Cacnb4 Cacybp Cadm2 Cadps Cadps2 Calm3 Caln1 Camk4 Camsap2 Caprin1 Cask Cbx5 Ccdc50 Ccdc6 Ccdc85a Ccnc Cct8
Cdc37l1 Cdc50a Cdk14 Cdr1 Cend1 Cep170 Cggbp1 Rnf227 Chd5 Ckap5 Cltc Cmip Cnksr2 Col25a1 Copg1 Copg2 Cops2 Copz1 Coro2a Cox5a Cox6b1 Cox6c Cox7a2 Cox7b Cox7c
Coxfa4 Cpeb3 Cpeb4 Cplx2 Cpne6 Cs Csnk2a1 Ctnna2 Ctnnb1 Cul3 Cxxc4 Cycs Cyfip2 Cyria Dcp2 Ddb1 Ddc Diras2 Dmxl2 Dnaja1 Dnajb14 Dnajb4 Dnajc6 Dnm1l Dnm3
Dpysl2 Dynll2 Dynlrb1 Dynlt3 Dzip3 Efr3a Efr3b Eif1ax Eif4e Eif5a2 Elavl2 Eloc Elp1 Epm2aip1 Erbb4 Esrrg Etnk1 Etv5 Fabp5 Fam167a Fam204a Fasn Faxc Fgf1 Fgf13
Fkbp1b Fkbp3 Fnbp1l Foxn3 Fsd1l Fyttd1 G3bp2 Gabarapl2 Galntl6 Garnl3 Gbf1 Gdap1 Ghitm Glrx3 Cox7c-ps1 Gm10053 Gm10123 GM10800 Gm14288 Gm14308 Mtrnr2l7 Gm20716 GM20721 Gm4294 Gm6565
Gmfb Gmps Gnaq Gnl3l Got1 Got2 Gpcpd1 Gpr26 Gprasp2 Gsg1l Gsk3b Hdac9 Higd1a Hmbox1 Hnrnpa2b1 Hnrnpc Hnrnpk Hnrnpu Hook3 Hspa4 Hspa4l Hspd1 Hspe1 Idh3a Idi1
Impact Itsn1 Ivns1abp Kcna2 Kcnab2 Kcnd3 Kcnj6 Kcnn3 Kcnq3 Kcns3 Kif1a Kif1b Kif21a Kif3c Kifap3 Klc2 Klhl1 Klhl11 Klhl13 Kpnb1 Krt222 Lars2 Ldhb Ldoc1 Lgi2
Lix1 Lmo4 Lnpep Lsamp Lypd1 Macrod2 Magee1 Map1a Map1b Map2 Map6 Map7d2 Mapk6 Mapk9 Mapre1 Marcks Mcts1 Mdh1 Mef2a Megf9 Meis2 Micos10 Micu3 Mims2 Mllt11
Morf4l1 Morf4l2 Mpc2 Mrpl3 Mrpl35 Mrps18c Msi2 mt-Atp6 mt-Co1 mt-Co2 mt-Co3 mt-Cytb mt-Nd1 mt-Nd2 mt-Nd4 mt-Nd4l mt-Nd5 mt-Nd6 Mtx3 Myl6b Myo5a Naa50 Nab1 Napb Narf
Ncoa7 Ndnf Ndrg3 Ndufa11 Ndufa3 Ndufab1 Ndufb5 Ndufb6 Ndufv2 Necab3 Nfe2l1 Nkiras1 Nlk Nme1 Nmnat2 Nop10 Nop58 Nova2 Npm1 Nrep Nrn1 Nsf Ntrk3 Nufip2 Nwd2
Nyap2 Oprl1 Osbpl1a Otub1 Pacs1 Pafah1b1 Pafah1b2 Paip1 Pak3 Pals2 Pbx1 Pbx3 Pcmt1 Pcp4 Pcyt1b Pdcd4 Pebp1 Pex5l Pgk1 Pgm2l1 Pgr Pi4ka Picalm Pitpna Pja2
Pkm Plcb4 Plcl1 Plcxd2 Plcxd3 Pls3 Pmpca Pou3f2 Ppm1e Ppp1cb Ppp3cb Ppp3r1 Prkaa2 Prkar1a Prkca Prkce Psd3 Ptges3 Ptp4a2 Pura Purb Qki Rab11a Rab30 Rab3c
Rab5b Rab6a Rab6b Rab9b Ralgapa1 Rangap1 Rap1gds1 Raph1 Rasgrf2 Rasl11b Rb1cc1 Rbfox1 Rbms3 Rcan2 Rcan3 Rexo2 Rfk Rgs17 Rgs2 Rgs6 Rgs8 Rimkla Rit2 Rlim Rnf11
Rnf14 Rnf6 Rpl15 Rtn4 Rufy3 Sacs Satb1 Scai Scn1a Scoc Sdcbp Serpine2 Sfxn3 Sgip1 Sh3bgrl Sh3gl2 Skp1 Slc24a2 Slc25a12 Slc25a3 Slc25a5 Slc35f1 Slc38a1 Slc6a3 Slitrk4
Smarca2 Smg1 Smim10l1 Smim13 Sms Snap25 Snap91 Snca Sncg Snx10 Snx2 Sod2 Sos1 Spats2l Sphkap Spin2c Srpk2 Srrm2 Ssb Ssbp2 St13 Stard4 Sumo2 Sv2c Swi5
Synj1 Syt2 Taok1 Tbc1d24 Tbca Tcaf1 Tcp11l1 Th Tigar Tmem178b Tmem47 Tmod2 Tomm70a Top1 Tpgs2 Tpi1 Trim37 Tsc22d3 Tstd3 Ttbk2 Ttc33 Ttc39b Ttll7 Tuba4a Tubb4a
Tubb4b U2surp Ube2d3 Ube2e2 Ube2m Ube2w Ube3a Ubfd1 Ubxn2a Ubxn7 Uhmk1 Unc80 Uqcr10 Uqcr11 Uqcrb Usp14 Usp29 Usp31 Usp34 Usp9x Vamp2 Vapa Vcp Vcpip1 Vdac1
Vma21 Vps29 Vps35 Vsnl1 Vwc2l Wasf3 Wasl Wdr37 Wdr47 Wdr7 Wnk1 Ywhab Zc2hc1a Zc3h15 Zcchc18 Zdbf2 Zfp451 Zmat3 Zfp260 Zranb2 Zyg11b
